Gene set: BRD-A70099008
Species: Homo sapiens
Database: Harmonizome dataset LINCS L1000 CMAP Chemical Perturbation Consensus Signatures
Set type: small molecule perturbation
Association: gene-small molecule associations by differential expression of gene following small molecule perturbation
Measurement: gene expression by L1000 assay

Increased expression (194):
TARDBP, SOCS2, ANGPTL3, SLC38A4, USP47, COL16A1, MAT1A, TNKS, GCM2, GLG1, PURG, ZCCHC14, MSX2, CYP3A4, SMPD1, KIAA0232, TEX12, DKFZP586I1420, MMP2, BLCAP, CDO1, EPYC, C2, WDR44, SPAG5,
KIF2C, MROH7, GALNS, NARF, IFNA2, ZNF24, PCDHGB4, LARP4, EIF4G3, NRDE2, NDC80, KCND1, CDK12, HERC4, CRYGA, HS3ST3A1, MFN2, RAD17, ALAS1, ATP5IF1, SLC25A28, SERPING1, BRD8, ESYT1, POU3F1,
CYP2C9, MORC2, FAT4, SACM1L, LIMS2, ELAC2, CCL4, EZH1, DDX24, SF3B3, NLGN4X, FNBP1, PCGF3, PRG4, CACNA2D2, PAQR5, AGPAT1, SAR1A, CCNA1, SYNE1, CXCL6, STIM1, FAM110B, TRMT44, AMACR,
SP4, F13B, SPAST, CYTH1, CALCOCO1, CD81, TOP2A, PTPN4, GOLGA8H, F12, KPNA2, PRRC1, S100PBP, LCOR, PI4KB, KIAA0930, HSPA2, GYS2, UGT2B4, C6, PCK1, GLYAT, LPIN2, PRSS50, CBX1,
BBS9, LUM, CTCF, CLTCL1, LGR4, ZNF574, CHAF1A, DMXL1, CHI3L1, GPR153, AEBP1, HECTD4, HAO1, DCTN1, SLCO1B3, FNBP4, PARP1, ADH1A, SPTAN1, CLASP1, HP, PTK2B, ACO2, MMP3, ADAR,
ITSN1, SLC67A2, CBR4, NACA4P, ARHGAP28, CCNF, HMMR, EVI5, ADH6, DNA2, ACAP1, ADH1B, SLAMF1, DCP2, CPN2, GLCE, RANBP10, ITIH1, DHX16, MBNL1, PAPOLB, MIA3, PCCA, TOB2, SETD2,
ZCCHC24, SRRT, FOXM1, PDGFRA, CHD2, TDO2, LUC7L3, BPTF, HTATSF1, PRRC2B, NOX3, THRA, POU4F2, SARAF, FBLN1, PHKA2, RERE, TROAP, DNMT3B, GSDMB, GTF3C1, BCL2, ESPL1, KDM1A, PCF11,
TBX21, ELMO2, HERC1, ATP5F1A, TOP3B, SNRNP200, CXXC1, APCS, DCN, UBE4A, RECK, API5, P3H1, TTC3, RBM10, SECISBP2L, SELENBP1, ATP8A1, FAM169A

Decreased expression (202):
FOXN3-AS2, HTR5A, CHRNB1, BATF, IER3, MPV17, MYH6, MKRN3, FHL2, YY1, MARCHF5, SIRPB1, TIMM8B, MYC, NFKBIE, POT1, DIO2, KCNK7, MTHFS, NOL12, HEMK2, GDNF, UBIAD1, CCT5, ATF7,
PFKFB4, FAM86C1P, TSR1, STK16, INPP1, GLP1R, HTR1D, HMGA2, SLC9D1, ARPC3, CD1B, CSF2RA, MED31, TFG, HEXA-AS1, TAS2R7, FBXO40, RPL3L, MOCS3, RRP7A, MED28, LYRM2, PNO1, FBXW10B, PLA2G4A,
ULBP1, VGLL1, CRHR2, DDA1, FGF23, RBM47, PDAP1, PRMT1, MAGEA10, PHKG1, CLEC4A, POLR2J2, HIKESHI, HSBP1, HLA-DRB6, SGCA, FBXL8, CCDC30, DDX10, ENSA, SENP7, ATG7, PCDHB1, SLCO1C1, FAM216A,
CRYGD, CCDC85C, NOC3L, IFNGR2, LIPF, GNG5, GLRX3, ZNF557, IL36R, MIA, CDK20, PRMT5, RGS10, IRF5, WDR12, GPR22, ETV3, JAKMIP2, PRNP, EML4, RSL1D1, NDUFAB1, PTP4A1, HDAC11, PRELID3A,
NPY6RP, PDCD1, CPLX2, CCNC, CACYBP, TAGLN2, CASQ1, LRRC23, GRTP1, SPATS2L, GIN1, FOSL1, NEURL1, KLF3, FABP7, ST8SIA4, MYL11, CYREN, NOLC1, RBMS2, C1QBP, TMLHE, PGCKA1, CDKL3, MPDU1,
NT5C2, GLRA1, SERPINI2, AP4M1, CCK, CLIC1, SNRNP40, HLA-DRA, XYLB, KRT37, NLE1, GABRA1, SLC39A4, TIMM23, CD59, CD86, TNFRSF12A, CTNNB1, TRMO, EMC6, GRPEL1, ARF6, DCAF7, DNAJC10, RAB25,
PFDN2, GLTP, SNRPD1, SDF2L1, UCK2, PRDM9, GTF2H4, RDX, MRPL24, TTC22, ADORA2B, CRH, TRPM2, DUS4L, SOBP, RPE, CDKN2B, KRT33A, SLC10A2, KRT33B, LSM4, ARRB1, NPM3, EYA2, QSER1,
ERF, ETS2, ARSF, RELB, LYRM4, GTF2H1, CASP4, COMMD10, ANTKMT, HSPB6, ZNF593, RPAIN, CHM, YIPF2, METTL9, GLRX, SLC50A1, EXOSC5, MAS1, KRT19, NOP10, DGKQ, RAB32, PRMT3, TUB,
ITGB1BP1, LY6D
